Organism: Homo sapiens
Source: Enrichr library HDSigDB Human 2021
Set type: gene signatures collected for Huntington's disease research
Resource: https://www.hdinhd.org/

Genes (194):
ACY3, ADCYAP1, ALDH1A2, ALDOC, ALX1, AMN, ANXA1, ARHGEF28, ASB5, BARX1, BEND5, BHLHE22, BID, C1QTNF1, CALCR, CBX4, CCND1, CDC50B, CDKN1A, CDKN2A, CDKN2B, CES1, CES1P1, CIRBP, CLDN3,
COL23A1, COL6A2, COLEC11, CPA6, CPNE6, CYBRD1, DAB1, DLK1, DLX4, DMRT2, DMRT3, DMRTA2, DSP, EBF1, EBF3, EN1, EOMES, FBN1, FHOD3, FOXA1, FOXD1, FOXD2, FOXF1, FOXL2, FXYD7,
GALNT16, GATA2, GATA3, GATA4, GATA6, GFI1, GNA13, GPR50, GREB1L, GRHL1, GRP, GSTA1, GSTA2, GSTA3, GSTA5, HAND2, HEYL, HMGCS2, HMX1, HOXA10, HOXA3, HOXA4, HOXA5, HOXA7, HOXA9,
HOXB13, HOXB2, HOXB3, HOXB5, HOXB6, HOXB7, HOXB8, HOXC10, HOXC4, HOXC5, HOXC8, HOXD10, HOXD11, HOXD13, HOXD3, HOXD8, HOXD9, IGFBP3, IRX2, IRX3, IRX5, ISLR, KAZALD1, KRT1, LBX1,
LHX1, LHX5, LHX9, LMX1B, LUM, MATN2, MMD, MNX1, MYCL, MYCLP1, MYO5B, NEUROD1, NEUROD2, NEUROG2, NKX2-5, NKX3-1, NKX6-1, NRN1, NTF3, ONECUT1, OVGP1, PAMR1, PAX1, PAX3, PITX1,
PITX2, PLIN4, PMAIP1, PNMT, POU4F1, POU4F2, PRDM8, PYGL, RBM3, RIPK4, RPP25, RPRD2, RPRM, RUNX3, S100A10, S100A8, S100A9, SDC1, SERPINA3, SERPINB1, SFMBT2, SFRP2, SH2B2, SHOX2, SIM1,
SIM2, SIX1, SIX2, SIX6, SKOR1, SLC60A1, SLC6A5, SLC6A7, SLCO4A1, SPAG6, SSTR3, SULT1A1, SULT1A2, SULT1A3, SULT1A4, TAL1, TBX2, TBX20, TBX3, TFAP2A, TFAP2B, TFAP2C, TLX1, TNNT2, TP53I11,
TPBG, TSHZ2, TWIST1, UGT1A1, UGT1A10, UGT1A3, UGT1A4, UGT1A5, UGT1A6, UGT1A7, UGT1A8, UGT1A9, VAX2, VGLL2, VSX2, WT1, ZFAND4, ZIC2, ZNF644

Gene set: PRC2 Deficiency Up-Regulated Genes At 6 Mon PMID27526204
Study: PMID:27526204
